CPC006 H1299 6H-BRD-K52075040-44.4000015259
Homo sapiens, Enrichr library LINCS L1000 Chem Pert

Set type: genes differentially expressed after treatment with a drug or compound
Resource: https://clue.io/

Up-regulated or higher (105):
- AASS (aminoadipate-semialdehyde synthase)
- ABCA1 (ATP binding cassette subfamily A member 1)
- ADGRE5 (adhesion G protein-coupled receptor E5)
- ADH5 (alcohol dehydrogenase 5 (class III), chi polypeptide)
- ADRA1A (adrenoceptor alpha 1A)
- AMZ2 (archaelysin family metallopeptidase 2)
- APEH (acylaminoacyl-peptide hydrolase)
- APOE (apolipoprotein E)
- AQP1 (aquaporin 1 (Colton blood group))
- ARHGAP33 (Rho GTPase activating protein 33)
- ARHGAP35 (Rho GTPase activating protein 35)
- ASB4 (ankyrin repeat and SOCS box containing 4)
- ASF1A (anti-silencing function 1A histone chaperone)
- ATP2B3 (ATPase plasma membrane Ca2+ transporting 3)
- ATP6V0E1 (ATPase H+ transporting V0 subunit e1)
- AURKA (aurora kinase A)
- B3GNT1
- BNC2 (basonuclin zinc finger protein 2)
- BRCA2 (BRCA2 DNA repair associated)
- BSPRY (B-box and SPRY domain containing)
- C11orf71 (chromosome 11 open reading frame 71)
- C2CD5 (C2 calcium dependent domain containing 5)
- C6orf62 (chromosome 6 open reading frame 62)
- CACNA1B (calcium voltage-gated channel subunit alpha1 B)
- CALM3 (calmodulin 3)
- CAPG (capping actin protein, gelsolin like)
- CASP6 (caspase 6)
- CCDC59 (coiled-coil domain containing 59)
- CCL25 (C-C motif chemokine ligand 25)
- CDH3 (cadherin 3)
- CDHR1 (cadherin related family member 1)
- CEP76 (centrosomal protein 76)
- CHMP3 (charged multivesicular body protein 3)
- CLEC16A (C-type lectin domain containing 16A)
- CNOT6 (CCR4-NOT transcription complex subunit 6)
- COL16A1 (collagen type XVI alpha 1 chain)
- CPD (carboxypeptidase D)
- CYP2A7P1 (cytochrome P450 family 2 subfamily A member 7 pseudogene 1)
- DDB1 (damage specific DNA binding protein 1)
- DDX31 (DEAD-box helicase 31)
- DERA (deoxyribose-phosphate aldolase)
- DICER1 (dicer 1, ribonuclease III)
- DSN1 (DSN1 component of MIS12 kinetochore complex)
- EAF2 (ELL associated factor 2)
- ELAC2 (elaC ribonuclease Z 2)
- EN1 (engrailed homeobox 1)
- ENDOU (endonuclease, poly(U) specific)
- ERAP1 (endoplasmic reticulum aminopeptidase 1)
- ERLIN1 (ER lipid raft associated 1)
- FAIM (Fas apoptotic inhibitory molecule)
- FAM131B (family with sequence similarity 131 member B)
- FKBP1A (FKBP prolyl isomerase 1A)
- FN1 (fibronectin 1)
- FOXC2 (forkhead box C2)
- GAPDH (glyceraldehyde-3-phosphate dehydrogenase)
- HNF4G (hepatocyte nuclear factor 4 gamma)
- HNRNPDL (heterogeneous nuclear ribonucleoprotein D like)
- HOMER2 (homer scaffold protein 2)
- HSP90B1 (heat shock protein 90 beta family member 1)
- HSPH1 (heat shock protein family H (Hsp110) member 1)
- HUNK (hormonally up-regulated Neu-associated kinase)
- HUS1 (HUS1 checkpoint clamp component)
- IFNA14 (interferon alpha 14)
- IL16 (interleukin 16)
- INHBE (inhibin subunit beta E)
- KIF18B (kinesin family member 18B)
- KLHL21 (kelch like family member 21)
- LAP3 (leucine aminopeptidase 3)
- LONRF3 (LON peptidase N-terminal domain and ring finger 3)
- LOXL1 (lysyl oxidase like 1)
- LYRM1 (LYR motif containing 1)
- MAPK11 (mitogen-activated protein kinase 11)
- MELK (maternal embryonic leucine zipper kinase)
- MNAT1 (MNAT1 component of CDK activating kinase)
- MPC2 (mitochondrial pyruvate carrier 2)
- NPHP4 (nephrocystin 4)
- NR0B1 (nuclear receptor subfamily 0 group B member 1)
- NR0B2 (nuclear receptor subfamily 0 group B member 2)
- NR4A3 (nuclear receptor subfamily 4 group A member 3)
- NREP (neuronal regeneration related protein)
- ORC1 (origin recognition complex subunit 1)
- PAX4 (paired box 4)
- PGAM1 (phosphoglycerate mutase 1)
- PKLR (pyruvate kinase L/R)
- PKP3 (plakophilin 3)
- PLCE1 (phospholipase C epsilon 1)
- PPAN (peter pan homolog)
- PRCP (prolylcarboxypeptidase)
- PTK2B (protein tyrosine kinase 2 beta)
- PTMA (prothymosin alpha)
- REEP5 (receptor accessory protein 5)
- RGS2 (regulator of G protein signaling 2)
- SLC27A3 (solute carrier family 27 member 3)
- SOX11 (SRY-box transcription factor 11)
- SYNGR3 (synaptogyrin 3)
- SYNRG (synergin gamma)
- TBC1D9B (TBC1 domain family member 9B)
- TMEM258 (transmembrane protein 258)
- TNK2 (tyrosine kinase non receptor 2)
- TRPM3 (transient receptor potential cation channel subfamily M member 3)
- UBQLN2 (ubiquilin 2)
- VWA7 (von Willebrand factor A domain containing 7)
- WFDC8 (WAP four-disulfide core domain 8)
- XPNPEP1 (X-prolyl aminopeptidase 1)
- ZNF586 (zinc finger protein 586)

Down-regulated or lower (63):
- ABHD5 (abhydrolase domain containing 5, lysophosphatidic acid acyltransferase)
- ACO2 (aconitase 2)
- ADAR (adenosine deaminase RNA specific)
- AGO1 (argonaute RISC component 1)
- AIMP2 (aminoacyl tRNA synthetase complex interacting multifunctional protein 2)
- ALDOA (aldolase, fructose-bisphosphate A)
- ANK2 (ankyrin 2)
- APBB3 (amyloid beta precursor protein binding family B member 3)
- APOE (apolipoprotein E)
- ARMCX6 (armadillo repeat containing X-linked 6)
- ATF7IP (activating transcription factor 7 interacting protein)
- BCLAF1 (BCL2 associated transcription factor 1)
- BCR (BCR activator of RhoGEF and GTPase)
- C1RL (complement C1r subcomponent like)
- CA4 (carbonic anhydrase 4)
- CAB39 (calcium binding protein 39)
- CCL19 (C-C motif chemokine ligand 19)
- CD3E (CD3 epsilon subunit of T-cell receptor complex)
- CHCHD7 (coiled-coil-helix-coiled-coil-helix domain containing 7)
- CHD3 (chromodomain helicase DNA binding protein 3)
- CLEC1B (C-type lectin domain family 1 member B)
- CPS1 (carbamoyl-phosphate synthase 1)
- CREM (cAMP responsive element modulator)
- CTBP2 (C-terminal binding protein 2)
- CYP1B1 (cytochrome P450 family 1 subfamily B member 1)
- DAXX (death domain associated protein)
- DDR2 (discoidin domain receptor tyrosine kinase 2)
- DEPDC5 (DEP domain containing 5, GATOR1 subcomplex subunit)
- DNAH3 (dynein axonemal heavy chain 3)
- DSP (desmoplakin)
- EGFR (epidermal growth factor receptor)
- FGFR1 (fibroblast growth factor receptor 1)
- FUT9 (fucosyltransferase 9)
- FYN (FYN proto-oncogene, Src family tyrosine kinase)
- GATA3 (GATA binding protein 3)
- GDPD5 (glycerophosphodiester phosphodiesterase domain containing 5)
- GM2A (ganglioside GM2 activator)
- GPRC5B (G protein-coupled receptor class C group 5 member B)
- H2BC8 (H2B clustered histone 8)
- HSPA8 (heat shock protein family A (Hsp70) member 8)
- IDH3A (isocitrate dehydrogenase (NAD(+)) 3 catalytic subunit alpha)
- ITCH (itchy E3 ubiquitin protein ligase)
- KIR3DL1 (killer cell immunoglobulin like receptor, three Ig domains and long cytoplasmic tail 1)
- LCOR (ligand dependent nuclear receptor corepressor)
- LPGAT1 (lysophosphatidylglycerol acyltransferase 1)
- MAPKBP1 (mitogen-activated protein kinase binding protein 1)
- MTCL1 (microtubule crosslinking factor 1)
- NET1 (neuroepithelial cell transforming 1)
- NGRN (neugrin, neurite outgrowth associated)
- NTRK2 (neurotrophic receptor tyrosine kinase 2)
- OPRM1 (opioid receptor mu 1)
- P2RY14 (purinergic receptor P2Y14)
- RAD9A (RAD9 checkpoint clamp component A)
- RBCK1 (RANBP2-type and C3HC4-type zinc finger containing 1)
- RECK (reversion inducing cysteine rich protein with kazal motifs)
- RITA1 (RBPJ interacting and tubulin associated 1)
- RREB1 (ras responsive element binding protein 1)
- RSU1 (Ras suppressor protein 1)
- SEC22B (SEC22 homolog B, vesicle trafficking protein)
- SGF29 (SAGA complex associated factor 29)
- STAT5B (signal transducer and activator of transcription 5B)
- STX1A (syntaxin 1A)
- ZNF443 (zinc finger protein 443)
